Vimentin Plays Mammary Gland GSE104762 1
Mus musculus, Enrichr library RNAseq Automatic GEO Signatures Mouse

Study: GSE104762
Set type: genes differentially expressed between conditions of a GEO RNA-seq study

Up-regulated or higher (250):
Sprr1a, Grik2, Gm12879, Muc16, Gpx3, Enho, Enc1, Cntfr, Wnt11, Gadd45g, Spire2, Abca8a, Aoc1, Cystm1, Fosl2, Scx, Nptxr, Fxyd6, Id3, Tns1, Mill1, Gfra2, Slpi, Shh, Gstt1,
Spdya, Glis2, Tbx3, Entrep1, Maff, Fgf2, Fbxo33, Krt80, Slc43a1, Nfatc1, Tle5, Arhgap22, Ak1, Cdcp3, Ampd3, Slain2, Serpina3k, Rrad, Dmbt1, Camk2n1, Adam23, Lgals3, Gadd45b, Matn4, Tmem238l,
Whrn, Hs6st3, Rgl1, Fzd8, Tgfb1, Hcn4, Cpxm2, Mal, Kif26b, mt-Nd3, Zfpm1, Dnah11, Cdca7l, Ntn4, Trpc6, Vgll4, Ctse, Tmem151b, Foxj1, Add3, Rhox4b, Serpina3n, Nptx2, Map1lc3a, Fam25a,
Ache, Pwwp2b, Cited2, Tmem64, Lats2, Ptch2, Uts2b, Col14a1, Ltbp2, Dlgap1, Gm13611, Rhbdl3, Rasgef1b, Rnf19b, Nuak1, Glul, Rhou, Tmod2, Otud1, Nog, Adamtsl1, Dusp5, Nox4, Gm5456, Osr1,
Mkx, Hspb1, Mxra7, Pink1, H2ax, Stard4, Cd24a, Galnt16, Gid4, Cfap100, Fibcd1, BB114814, Slco3a1, Amotl2, Ly6a, Nfkbia, C2cd4b, Serpina3f, Arhgap42, Gm20479, Wnt9a, Wnt7b, Nfil3, Serpinb6b, Kcnh1,
Zfp462, Fat3, Trp53inp2, Pamr1, Hr, Carnmt1, Rpl17-ps9, Scube3, Mab21l4, Cadm2, Rragd, Sorl1, Fhod3, Cemip, Serpina3l-ps, Ankrd1, Wnt5a, Ptprz1, Nbl1, Eci1, Mbp, Fam43a, Syt13, Arl5a, Ftl1-ps1,
Chd9, Lgr5, Pdgfb, Il17rc, Usp1, Tdrp, Slc12a2, Creld1, Dapk2, Sh3rf2, Ssbp3, Sfrp1, Unc5b, Smad6, Loxl4, Slc24a2, C4b, Grik3, Dkk3, Tceal9, Adgra2, Nrp2, Cnksr3, Igfbp2, Angptl2,
Jph2, Wwc2, Chst15, Trmt112-ps2, Sdc4, Dact1, Brinp1, Ido1, Fstl3, Egln3, Fn1, Tbc1d2, Bcor, H2bc4, Arhgef10, Dcdc2a, Pglyrp2, Cxcl14, Xkr4, Samd4, Cntn2, Pnrc1, Gpr3, Esr1, Itgb8,
Frmpd4, Xpo1, Trp53inp1, Klhl15, Garem2, Hspb6, Dnaaf2, Papln, Ckb, Itm2b, Pcbp3, Rassf5, Igfbp7, Adra1d, Ifrd1, Ada, Lif, Dchs2, Serpina3m, Wdr72, Mcam, Olfm2, Tmem45a, Skil, Ly6d,
Camk1d, Deptor, Arl15, Zfp503, Zfp64, Kank4, Sorbs2, Myo5b, Pak1, Cacna1g, Prrt4, Wscd2, Rb1, Sh3bgr, Ptpn14, Lrrtm1, 9330132A10Rik, Apcdd1, Adamts8, Gm45234, Bmp2, Ryk, Mybl1, Jade1, Cdh19

Down-regulated or lower (250):
Abcc4, Acad9, Ackr1, Adam17, Adamts17, Adcy4, Adgrf5, Adgrl3, Adgrl4, Agt, Aifm1, Ak6, Akap12, Akap19, Alcam, Aldh1l2, Alpk1, Ank, Ank2, Apoc1, Apol7b, Apold1, Aqp1, Araf, Armcx2,
Atp13a4, Atxn1, Bcl6b, Begain, Calcrl, Cbr2, Cbx3-ps6, Ccdc175, Ccdc187, Cd247, Cd34, Cd38, Cd3d, Cdh13, Cdh5, Cdhr5, Cep170, Chp2, Clcn6, Cldn5, Clec2l, Cmtm3, Col11a1, Col4a5, Col4a6,
Col6a4, Col6a6, Col9a1, Col9a2, Col9a3, Crispld1, Csmd1, Csn1s1, Csn1s2a, Csn2, Ctnnd2, Ctsc, Ctsl, Cwh43, Cyp4b1, Cytl1, Cyyr1, Dctd, Dgka, Dnah8, Dock9, Dpep1, Dpt, Dsg2, Ednra,
Ednrb, Enpp1, Erdr1x, Ereg, Erg, Esam, Fabp4, Fam110d, Fblim1, Fbxo3, Fgd5, Frem2, Fut7, Gdi1, Gimap4, Gimap6, Git2, Gjc1, Gm10156, Gm10406, Gm10409, Gm14292, Gm14749, Gm16503, Gm19065,
Gm26920, Gm2956, Gm3002, Gm3020, Gm3173, Gm3298, Gm3383, Gm3468, Gm3488, Gm3667, Gm3696, Gm44790, Gm5537, Gm6061, Gm7278, Gm8113, Gm8237, Gm9385, Gpr179, Gpx2, H2-Q6, H2-Q7, Hdc, Hmox1, Ifi203-ps,
Igf2, Il17b, Il19, Il1b, Il1rap, Il1rl2, Ism1, Itgb3, Kcnk2, Kcp, Kirrel3, Lamc1, Lamc3, Lamp5, Lgals7, Lgals8, Lima1, Lmo2, Lum, Ly96, Magi2, Mamstr, Maob, Masp2, Mctp2,
Mecom, Metap1d, Mfap2, Mgp, Mmp19, Mmp3, Mmrn2, Mrc2, Mroh7, Muc6, Nat8, Nes, Neurl3, Nid1, Nos3, Npdc1, Nrg4, Nt5c3b, Nt5e, Ntng1, Oas2, Ogt, P2ry1, Pabpc1l, Parp8,
Parvb, Pcdhga8, Pde2a, Peak1, Pear1, Pecam1, Per2, Pkd1l1, Plin4, Plvap, Ppm1f, Prss12, Psat1, Ptchd4, Ptger2, Rasip1, Reln, Rhox4d, Robo4, RP23-253I14.4, Rpia, Rpl30-ps10, Rsad1, Rspo1, Rtkn,
Rtn1, Cd36, Sele, Selp, Sema6d, Sez6l, Sgcb, Sh3tc1, She, Shroom2, Slc1a3, Gda, Slc25a37, Slc35b3, Slc39a10, Slc48a1, Slc4a11, Slc5a9, Slc6a9, Slfn5, Sorcs3, Spink5, Spred3, Srgn, Ssh2,
Sspo, Stra6l, Tbkbp1, Tcaf2, Tcea2, Tek, Tie1, Tm6sf1, Tmem215, Tmem26, Tnfrsf11b, Trem2, Tro, Trpm4, Trpv3, Tspan7, Uaca, Upk1b, Uvssa, Vasp, Vim, Vipr2, Wdr1, Zfp512b, Zfp641
